# CPC008 VCAP 6H-ncgc00184834-01-10.0

Organism: Homo sapiens
Source: Enrichr library LINCS L1000 Chem Pert
Set type: genes differentially expressed after treatment with a drug or compound
Resource: https://clue.io/

Up-regulated or higher (102):
- CPNE6 (copine 6)
- TRPM3 (transient receptor potential cation channel subfamily M member 3)
- PRDM4 (PR/SET domain 4)
- ZNF10 (zinc finger protein 10)
- C6orf62 (chromosome 6 open reading frame 62)
- DUSP22 (dual specificity phosphatase 22)
- CD8B (CD8 subunit beta)
- BMAL1 (basic helix-loop-helix ARNT like 1)
- LRFN4 (leucine rich repeat and fibronectin type III domain containing 4)
- LDLRAP1 (low density lipoprotein receptor adaptor protein 1)
- PVR (PVR cell adhesion molecule)
- ZNF512B (zinc finger protein 512B)
- B9D2 (B9 domain containing 2)
- MFNG (MFNG O-fucosylpeptide 3-beta-N-acetylglucosaminyltransferase)
- CAPNS1 (calpain small subunit 1)
- NEU2 (neuraminidase 2)
- AHI1 (Abelson helper integration site 1)
- CYP2A7 (cytochrome P450 family 2 subfamily A member 7)
- IQCH (IQ motif containing H)
- RPAIN (RPA interacting protein)
- ALB (albumin)
- GAPDH (glyceraldehyde-3-phosphate dehydrogenase)
- HMGA2 (high mobility group AT-hook 2)
- KIAA0509
- BAIAP3 (BAI1 associated protein 3)
- PRCP (prolylcarboxypeptidase)
- TCF12 (transcription factor 12)
- PPP1R16B (protein phosphatase 1 regulatory subunit 16B)
- CCDC59 (coiled-coil domain containing 59)
- PRAMEF11 (PRAME family member 11)
- THAP12 (THAP domain containing 12)
- NRXN2 (neurexin 2)
- CAPN9 (calpain 9)
- LRP3 (LDL receptor related protein 3)
- WASHC4 (WASH complex subunit 4)
- IFT81 (intraflagellar transport 81)
- CACNA1D (calcium voltage-gated channel subunit alpha1 D)
- FOSL2 (FOS like 2, AP-1 transcription factor subunit)
- C11orf71 (chromosome 11 open reading frame 71)
- ETV2 (ETS variant transcription factor 2)
- GJB3 (gap junction protein beta 3)
- DSTNP2 (DSTN pseudogene 2)
- PTPN13 (protein tyrosine phosphatase non-receptor type 13)
- ETF1 (eukaryotic translation termination factor 1)
- MELK (maternal embryonic leucine zipper kinase)
- CD24 (CD24 molecule)
- AMDHD2 (amidohydrolase domain containing 2)
- PVALB (parvalbumin)
- PTPRF (protein tyrosine phosphatase receptor type F)
- PPP1R7 (protein phosphatase 1 regulatory subunit 7)
- NPTX1 (neuronal pentraxin 1)
- ST8SIA3 (ST8 alpha-N-acetyl-neuraminide alpha-2,8-sialyltransferase 3)
- MAT2A (methionine adenosyltransferase 2A)
- ZFAND5 (zinc finger AN1-type containing 5)
- CRH (corticotropin releasing hormone)
- AHCYL2 (adenosylhomocysteinase like 2)
- LMX1B (LIM homeobox transcription factor 1 beta)
- EPHX2 (epoxide hydrolase 2)
- ARHGAP11A (Rho GTPase activating protein 11A)
- ZNF329 (zinc finger protein 329)
- AKR1A1 (aldo-keto reductase family 1 member A1)
- IL22RA1 (interleukin 22 receptor subunit alpha 1)
- GAR1 (GAR1 ribonucleoprotein)
- PPID (peptidylprolyl isomerase D)
- ABI2 (abl interactor 2)
- ATP2B1 (ATPase plasma membrane Ca2+ transporting 1)
- NRCAM (neuronal cell adhesion molecule)
- CWC25 (CWC25 spliceosome associated protein)
- CHMP6 (charged multivesicular body protein 6)
- GTF2E2 (general transcription factor IIE subunit 2)
- NR2E3 (nuclear receptor subfamily 2 group E member 3)
- NFIB (nuclear factor I B)
- KLK13 (kallikrein related peptidase 13)
- IPO13 (importin 13)
- CAPN10 (calpain 10)
- UCP3 (uncoupling protein 3)
- ZMIZ1 (zinc finger MIZ-type containing 1)
- ITPR1 (inositol 1,4,5-trisphosphate receptor type 1)
- ATP2B3 (ATPase plasma membrane Ca2+ transporting 3)
- XBP1 (X-box binding protein 1)
- PROM1 (prominin 1)
- KCNN2 (potassium calcium-activated channel subfamily N member 2)
- DKK3 (dickkopf Wnt signaling pathway inhibitor 3)
- AGL (amylo-alpha-1,6-glucosidase and 4-alpha-glucanotransferase)
- HNRNPA3 (heterogeneous nuclear ribonucleoprotein A3)
- NPHP4 (nephrocystin 4)
- LPCAT4 (lysophosphatidylcholine acyltransferase 4)
- PLXNB2 (plexin B2)
- CACNB2 (calcium voltage-gated channel auxiliary subunit beta 2)
- ATP2B2 (ATPase plasma membrane Ca2+ transporting 2)
- NR4A2 (nuclear receptor subfamily 4 group A member 2)
- PTMA (prothymosin alpha)
- WWC2 (WW and C2 domain containing 2)
- HACL2 (2-hydroxyacyl-CoA lyase 2)
- GYPA (glycophorin A (MNS blood group))
- TGFB2 (transforming growth factor beta 2)
- ALDH7A1 (aldehyde dehydrogenase 7 family member A1)
- PPIB (peptidylprolyl isomerase B)
- NPTN (neuroplastin)
- PEBP1 (phosphatidylethanolamine binding protein 1)
- KIF5C (kinesin family member 5C)
- ZNF783 (zinc finger protein 783)

Down-regulated or lower (54):
- NNT (nicotinamide nucleotide transhydrogenase)
- DCAF11 (DDB1 and CUL4 associated factor 11)
- COPB2 (coat protein complex I subunit beta 2)
- BAZ2A (bromodomain adjacent to zinc finger domain 2A)
- DSP (desmoplakin)
- TP53BP1 (tumor protein p53 binding protein 1)
- ALDOA (aldolase, fructose-bisphosphate A)
- CHD3 (chromodomain helicase DNA binding protein 3)
- CDC42EP2 (CDC42 effector protein 2)
- GCAT (glycine C-acetyltransferase)
- UBE3C (ubiquitin protein ligase E3C)
- HOXD10 (homeobox D10)
- DDO (D-aspartate oxidase)
- MYL9 (myosin light chain 9)
- CYP1A1 (cytochrome P450 family 1 subfamily A member 1)
- HLA-DMA (major histocompatibility complex, class II, DM alpha)
- GDI2 (GDP dissociation inhibitor 2)
- CUL9 (cullin 9)
- ALDH9A1 (aldehyde dehydrogenase 9 family member A1)
- EIF3G (eukaryotic translation initiation factor 3 subunit G)
- ACHE (acetylcholinesterase (Yt blood group))
- SMNDC1 (survival motor neuron domain containing 1)
- CDH16 (cadherin 16)
- DFFA (DNA fragmentation factor subunit alpha)
- CROCC (ciliary rootlet coiled-coil, rootletin)
- H4C4 (H4 clustered histone 4)
- PSMG1 (proteasome assembly chaperone 1)
- SFN (stratifin)
- SLC25A14 (solute carrier family 25 member 14)
- YJU2 (YJU2 splicing factor homolog)
- CNDP2 (carnosine dipeptidase 2)
- SCAND1 (SCAN domain containing 1)
- GOSR1 (golgi SNAP receptor complex member 1)
- HS3ST1 (heparan sulfate-glucosamine 3-sulfotransferase 1)
- HLA-DRB6 (major histocompatibility complex, class II, DR beta 6 (pseudogene))
- EGFR (epidermal growth factor receptor)
- TRAPPC6A (trafficking protein particle complex subunit 6A)
- CARHSP1 (calcium regulated heat stable protein 1)
- GMDS (GDP-mannose 4,6-dehydratase)
- PSME2 (proteasome activator subunit 2)
- CLEC1B (C-type lectin domain family 1 member B)
- ELK4 (ETS transcription factor ELK4)
- PLCB3 (phospholipase C beta 3)
- LINC01565 (long independently transcribed non-coding RNA 1565)
- KIF14 (kinesin family member 14)
- PKIG (cAMP-dependent protein kinase inhibitor gamma)
- INTS3 (integrator complex subunit 3)
- CTSD (cathepsin D)
- OLFML2B (olfactomedin like 2B)
- HPRT1 (hypoxanthine phosphoribosyltransferase 1)
- FBXO11 (F-box protein 11)
- GPR161 (G protein-coupled receptor 161)
- SESN1 (sestrin 1)
- STAT5B (signal transducer and activator of transcription 5B)
